CPC013 HEPG2 6H-BRD-K93215584-10.0
Homo sapiens, Enrichr library LINCS L1000 Chem Pert

Set type: genes differentially expressed after treatment with a drug or compound
Resource: https://clue.io/

Up-regulated or higher (37):
ABCC5, ANXA4, APEH, AQP7, ARHGAP35, ARMC1, BATF, BCAN, CACYBP, CALY, CASP6, CBFA2T2, CDC25B, CDC40, CDC42EP4, CEP76, CLPX, COL4A3, COMMD8, DSG2, DTL, ERG, ERGIC3, ERLIN1, GPRASP3,
HLA-C, HLF, HLTF, HMG20B, IFT122, NREP, PDGFRA, PTK2B, PTN, SH3BP5, SMC1A, TOMM70

Down-regulated or lower (33):
- ABCC6 (ATP binding cassette subfamily C member 6)
- ADCY9 (adenylate cyclase 9)
- AGRN (agrin)
- ANKRD2 (ankyrin repeat domain 2)
- ASS1 (argininosuccinate synthase 1)
- ATF7IP (activating transcription factor 7 interacting protein)
- ATP8B2 (ATPase phospholipid transporting 8B2)
- C2CD2 (C2 calcium dependent domain containing 2)
- CAPN10 (calpain 10)
- CCDC25 (coiled-coil domain containing 25)
- CDKL3 (cyclin dependent kinase like 3)
- CHL1 (cell adhesion molecule L1 like)
- CHN1 (chimerin 1)
- CLASP2 (cytoplasmic linker associated protein 2)
- COL4A3 (collagen type IV alpha 3 chain)
- CTNNA1 (catenin alpha 1)
- CTTN (cortactin)
- DNTTIP2 (deoxynucleotidyltransferase terminal interacting protein 2)
- EID1 (EP300 interacting inhibitor of differentiation 1)
- ELP4 (elongator acetyltransferase complex subunit 4)
- EPS8L2 (EPS8 signaling adaptor L2)
- FRS2 (fibroblast growth factor receptor substrate 2)
- GID8 (GID complex subunit 8 homolog)
- GRK3 (G protein-coupled receptor kinase 3)
- H2BC8 (H2B clustered histone 8)
- KAZN (kazrin, periplakin interacting protein)
- KLHL27 (kelch like family member 27)
- NR2E3 (nuclear receptor subfamily 2 group E member 3)
- PIGB (phosphatidylinositol glycan anchor biosynthesis class B)
- RBM48 (RNA binding motif protein 48)
- STX1A (syntaxin 1A)
- TEAD3 (TEA domain transcription factor 3)
- TMEM109 (transmembrane protein 109)
